Gene set: BRD-K89000385
Species: Homo sapiens
Database: Harmonizome dataset LINCS L1000 CMAP Chemical Perturbation Consensus Signatures
Set type: small molecule perturbation
Association: gene-small molecule associations by differential expression of gene following small molecule perturbation
Measurement: gene expression by L1000 assay

Increased expression (1):
MTARC1

Decreased expression (1):
- MEF2C (myocyte enhancer factor 2C)
